Set: LJP006 MDAMB231 3H-A443654-0.12
Species: Homo sapiens
Database: Enrichr library LINCS L1000 Chem Pert
Set type: genes differentially expressed after treatment with a drug or compound
Resource: https://clue.io/

Up-regulated or higher (30):
ADAM9, ALDH1A1, ANKRD10, APOA1, AZGP1, CDH2, CFI, CRYBG1, CST3, DHCR24, E2F2, EFEMP1, EIF5A, EMX2, ESR1, IFI16, LDLR, ME1, MT1E, MT1F, MT1H, MT1HL1, PDGFC, RAB4A, RPL39L,
RPS4Y1, SPARC, SPOCK1, SQLE, ST6GAL1

Down-regulated or lower (38):
- LOC100272216
- SLC38A1 (solute carrier family 38 member 1)
- CREM (cAMP responsive element modulator)
- DDIT4 (DNA damage inducible transcript 4)
- ADGRG2 (adhesion G protein-coupled receptor G2)
- PHLDA1 (pleckstrin homology like domain family A member 1)
- PLK2 (polo like kinase 2)
- DCN (decorin)
- IER3 (immediate early response 3)
- SIRT3 (sirtuin 3)
- TARP (TCR gamma alternate reading frame protein)
- TAC1 (tachykinin precursor 1)
- IGL (immunoglobulin lambda locus)
- DUSP6 (dual specificity phosphatase 6)
- ZNF160 (zinc finger protein 160)
- SAMSN1 (SAM domain, SH3 domain and nuclear localization signals 1)
- RPS11 (ribosomal protein S11)
- KYNU (kynureninase)
- GUSBP3 (GUSB pseudogene 3)
- GPM6B (glycoprotein M6B)
- NRIP1 (nuclear receptor interacting protein 1)
- CHGB (chromogranin B)
- THAP11 (THAP domain containing 11)
- ENPP1 (ectonucleotide pyrophosphatase/phosphodiesterase 1)
- FRS2 (fibroblast growth factor receptor substrate 2)
- PPM1B (protein phosphatase, Mg2+/Mn2+ dependent 1B)
- DYRK3 (dual specificity tyrosine phosphorylation regulated kinase 3)
- AURKA (aurora kinase A)
- ABCC5 (ATP binding cassette subfamily C member 5)
- MMP12 (matrix metallopeptidase 12)
- STK26 (serine/threonine kinase 26)
- SV2C (synaptic vesicle glycoprotein 2C)
- TBP (TATA-box binding protein)
- SLC5A6 (solute carrier family 5 member 6)
- CCNF (cyclin F)
- CRABP1 (cellular retinoic acid binding protein 1)
- DYRK2 (dual specificity tyrosine phosphorylation regulated kinase 2)
- ALOX5AP (arachidonate 5-lipoxygenase activating protein)
